TNFSF9
Homo sapiens, Harmonizome dataset LINCS L1000 CMAP CRISPR Knockout Consensus Signatures

tumor necrosis factor (ligand) superfamily, member 9. The protein encoded by this gene is a cytokine that belongs to the tumor necrosis factor (TNF) ligand family. This transmembrane cytokine is a bidirectional signal transducer that acts as a ligand for TNFRSF9/4-1BB, which is a costimulatory receptor molecule in T lymphocytes. This cytokine and its receptor are involved in the antigen presentation process and in the generation of cytotoxic T cells. The receptor TNFRSF9/4-1BB is absent from resting T lymphocytes but rapidly expressed upon antigenic stimulation. The ligand encoded by this gene, TNFSF9/4-1BBL, has been shown to reactivate anergic T lymphocytes in addition to promoting T lymphocyte proliferation. This cytokine has also been shown to be required for the optimal CD8 responses in CD8 T cells. This cytokine is expressed in carcinoma cell lines, and is thought to be involved in T cell-tumor cell interaction.[provided by RefSeq, Oct 2008] (NCBI Entrez Gene Database, 8744)

Link: https://ncbi.nlm.nih.gov/gene/8744
Set type: gene perturbation
Association: gene-gene associations by differential expression of gene A following perturbation of gene B
Measurement: gene expression by L1000 assay

Increased expression (250):
PUF60, CLIC5, TCIM, ALCAM, MBD1, CLDN10, ANOS1, SNX11, LCP1, LAMP3, CRIP1, ARHGAP29, TMSB15A, HEY1, DEFB1, CA2, SLPI, ATF3, PITX3, TNFSF10, LY86, TMEM100, FABP5, FAM107A, GPM6B,
ITPRID2, PLAAT3, OLFML3, CYP4B1, HOXB2, DOK5, BTG3, DDX11, ASRGL1, CHEK2, AGTR1, UCHL1, IFI27, MSLN, OXTR, AQP1, CD93, EGR3, CDH6, PIP, CD36, THBD, MTUS1, SLC4A4, NRN1,
PLP1, IER5, TAC1, KLK6, TYRP1, KLK10, MS4A4A, HOXB7, VSIG4, CXCL14, OLFML2A, HAL, LYVE1, HBB, RAB11FIP1, MUC16, KLK7, NAT1, KLK8, AQP3, RET, CPM, ARID4A, C1orf115, ALOX5AP,
NPY1R, LMO2, SPON1, CASP2, ZDHHC6, SAT1, APOC1, SCGB2A1, DNAJA3, PLIN2, RGS1, IFI44L, GPRC5B, TNFRSF10B, FCN3, ENPP4, MYO1C, FOLR1, PODXL, MACIR, MT1M, GPX7, DRC9, LMCD1, UCP2,
RPS4Y1, CLDN5, IFI6, TRIP6, OXA1L, FAR2, NNMT, ADGRL2, AHNAK2, DNAAF11, CYB5A, RGCC, SNHG32, LPAR1, ARMCX2, EEF1D, RAPGEF5, UGT2B28, IFIT3, CXCL8, GAS1, MYOF, EMX2, GUSBP3, EIF5A,
LAMP5, MT1F, QKI, RBM34, CPB1, PALMD, PTDSS1, KHDRBS3, C21orf91, ARMCX6, GPC4, PMP2, BBOX1, CRK, MGLL, IL15, NCALD, RNASE1, PIK3C2B, LRIG1, GATM, SYBU, LAPTM5, NOLC1, ST6GALNAC5,
PELI1, AQP4, TSPAN3, MMD, NTS, ACKR3, SLC15A2, ADIRF, BHLHE41, TNFAIP3, KRT23, HSPA1A, PLSCR4, MARCKS, RPP38, NME5, ANXA1, CX3CR1, PLSCR1, MX1, MRPS16, CXCL6, CYBA, DAXX, DEPTOR,
BCAT1, TCN1, TRIM22, PTPRZ1, IFI44, LYPLA1, TMEM47, SELENOW, COX7A1, CARMIL1, HPGD, PLAT, C8orf33, JAM2, CHCHD7, SP110, SLC39A4, C1orf54, MT1E, IMPDH2, NAV3, ZMAT3, ARHGEF3, B3GNT2, IFIT1,
ABCA8, YTHDF1, SLC34A2, HEATR1, RPS6KA2, AHR, S1PR1, OAS2, H2BC5, CCL15, PLK2, CDH5, AZIN1, PLEK, IL1R1, SRPX, RPS27L, QDPR, MYRF, PELI2, TACSTD2, IL33, PMAIP1, STOM, FLRT3,
ASPA, KRT10, LAPTM4B, MX2, MEN1, ARMCX1, CCDC6, MSR1, CD83, RND3, PCDH17, VWA5A, NRCAM, FGF9, SCGB2A2, RBMS1, PIR, COQ10B, IGF2BP2, PLLP, CXADR, CALCA, NPR1, PPA1, SSR3

Decreased expression (249):
MMP9, GAPDH, OLFM4, POU2AF1, CXCL9, SIRT3, CXCL13, SLC38A1, MMP12, LEF1, CD9, DSP, GZMK, GZMA, JCHAIN, AMDHD2, CCL5, LYZ, CCL19, FGFR3, GSTT1, LGALS2, NELL2, CKAP4, CHKB,
KRT18, REG1A, PITX1, GZMB, CD8A, PERP, XIC, TMEM158, FGL2, HIRA, CTSZ, CXCL11, SLC6A8, KRT16, BSG, STK39, CIAO3, MMP3, SERPINA1, NDRG1, KRT15, CHST2, TPSAB1, MAP7, ID1,
PRDX2, LCN2, DUOX2, CD2, REG1B, IL32, NFATC3, BLNK, CLCA1, GZMH, RAD23B, ADAMDEC1, IL7R, MTA1, IGFBP1, RXRA, ALB, TBX3, COQ8A, RNF128, PAGE4, COL16A1, SVIL, MYBL1, PAX5,
CD3D, CST7, F5, MICAL2, DES, LCK, PCP4, SERPINF1, HK2, CLEC10A, ACTG2, ORM1, SPINK4, PLBD1, GSE1, CLIC3, NKG7, APOA2, SPOCK1, PDZK1IP1, PRF1, HLA-DQA1, PLA2G2A, FST, REG3A,
CD19, KRT13, PRKCZ, DICER1, PCSK1N, PKM, ZEB1, CDC34, ALAS2, APOB, LTBP1, LMOD1, ABHD2, PHTF2, RASGRP1, PKP1, CES1, SLCO4A1, PPP1R3C, CD27, SDC2, SMAD7, DENND1B, KANK1, COL9A2,
GNLY, CD79A, LTB, POLR2D, MXRA7, CRISP3, SLC37A4, AHSP, CLDN4, FABP1, CEACAM7, CROCCP2, NAGK, IDO1, EPHB2, LDOC1, GLS, APOA1, GNA11, LSS, USP20, MLXIP, SERINC5, CTSK, CST3,
JUP, DSE, CALD1, FBLN1, FLNA, SKP2, LPIN1, ACTA1, SEC23A, TRIB2, PGAM1, KRT19, ASNS, MMP1, PFKL, NEAT1, HLA-DPA1, HIC2, ANKRD10, LILRB2, IKBKE, ARG2, FOXF2, CBX6, ACTC1,
PRSS8, SFRP1, AMBP, COMP, SH3GLB2, TCAF1, ELN, SYNGR3, COL2A1, AKAP9, MZB1, P3H2, DEFA5, EPS8L2, CEACAM6, WSB2, CYP1B1, PALLD, PLA2G7, SNX10, DGS2, DLK1, SLC5A6, HBZ, NDUFA5,
VIL1, PMM2, NCF1C, DBF4, FN1, PDLIM7, RACGAP1, NPTN, EIF1AX, ITK, TSPAN4, CTSB, NMU, GBP1, SDC1, TTR, KCTD5, KLRB1, CCR2, LSM7, GALNT11, TSC2, SRD5A1, PIEZO1, EXOSC4,
MBOAT7, TMX4, TCL1A, CRYBG1, NVL, ESRP2, DTX2, ATP6V0E2, S100A7, CHI3L1, NFE2, MGAT4B, INTS1, SBF1, PHACTR2, DEFA6, CKM, MUC2, AHSG, SUN1, SLC36A1, KRT14, PIKFYVE, ABCC10
